Organism: Rattus norvegicus
Source: Enrichr library TG GATES 2020
Set type: genes differentially expressed in rat or human cells and tissues after a compound
Resource: https://toxico.nibiohn.go.jp/english/

Genes (50):
- Nr0b2 (nuclear receptor subfamily 0, group B, member 2)
- Cryz (crystallin zeta)
- Rt1-ec2 (RT1 class Ib, locus EC2)
- Tsku (tsukushi, small leucine rich proteoglycan)
- Rnd3 (Rho family GTPase 3)
- Slc10a2 (solute carrier family 10 member 2)
- Zfp385b (zinc finger protein 385B)
- Tubb2a (tubulin, beta 2A class IIa)
- Bckdha (branched chain keto acid dehydrogenase E1 subunit alpha)
- Foxo1 (forkhead box O1)
- Dram1 (DNA-damage regulated autophagy modulator 1)
- Rtp3 (receptor (chemosensory) transporter protein 3)
- Pxmp4 (peroxisomal membrane protein 4)
- Mfsd2a (MFSD2 lysolipid transporter A, lysophospholipid)
- Slc24a4 (solute carrier family 24 member 4)
- Ddit4 (DNA-damage-inducible transcript 4)
- Baiap2l1 (BAR/IMD domain containing adaptor protein 2 like 1)
- Galnt1 (polypeptide N-acetylgalactosaminyltransferase 1)
- Herpud1 (homocysteine inducible ER protein with ubiquitin like domain 1)
- Klf2 (KLF transcription factor 2)
- Spata13 (spermatogenesis associated 13)
- Foxa1 (forkhead box A1)
- Mylip (myosin regulatory light chain interacting protein)
- Gck (glucokinase)
- Junb (JunB proto-oncogene, AP-1 transcription factor subunit)
- Insig1 (insulin induced gene 1)
- Rell1 (RELT-like 1)
- Pcdh18 (protocadherin 18)
- Gpr68 (G protein-coupled receptor 68)
- Rapgef5 (Rap guanine nucleotide exchange factor 5)
- Tle1 (TLE family member 1, transcriptional corepressor)
- Igfbp6 (insulin-like growth factor binding protein 6)
- S1pr2 (sphingosine-1-phosphate receptor 2)
- Ccnl2 (cyclin L2)
- Pde4b (phosphodiesterase 4B)
- Pabpn1 (poly(A) binding protein, nuclear 1)
- Igfbp2 (insulin-like growth factor binding protein 2)
- Vps39 (VPS39 subunit of HOPS complex)
- Cdc42ep4 (CDC42 effector protein 4)
- Pdk4 (pyruvate dehydrogenase kinase 4)
- Fam111a (FAM111 trypsin like peptidase A)
- Oaf (out at first homolog)
- Tuba4a (tubulin, alpha 4A)
- Apmap (adipocyte plasma membrane associated protein)
- Itgae (integrin subunit alpha E)
- Rtn4rl1 (reticulon 4 receptor-like 1)
- LOC102555400
- Sh3bp5 (SH3-domain binding protein 5)
- LOC102549942
- ALDR5

Gene set: 3hr iproniazid
